Set: Diclofenac-3.5 mg/kg in Corn Oil-Rat-Liver-0.25d
Species: Rattus norvegicus
Database: Enrichr library DrugMatrix
Set type: genes differentially expressed in rat or human cells and tissues after a compound
Resource: https://ntp.niehs.nih.gov/drugmatrix/

Up-regulated or higher (291):
Abcb11, Abcc6, Abhd14b, Acaa2, Acad8, Acadl, Acadm, Acadvl, Acox2, Adh1c, Agxt2, Ahcy, Alcam, Aldh3a2, Anpep, Apcs, Apoa2, Apoa5, Arap1, Aspg, Tat, Atp13a1, Atp5mc3, Atp5pb, Atp6ap2,
Baat, Babam2, Bcap31, Bola1, Bsg, Btf3, Bzw1, C9, Ca3, Ca5a, Canx, Ccdc47, Cd14, Cd302, Cdc42, Cdc42ep4, Cdo1, Cept1, Chd4, Cideb, Cldn3, Clic2, Clk4, Clu, Col18a1,
Comt, Copa, Cops9, Cox19, Cp, Crem, Crym, Cyb5a, Cycs, Cyp17a1, Cyp2a2, Cyp2c22, Cyp7a1, Dcxr, Ddc, Degs1, Dhrs1, Dio1, Uox, Dnpep, Dpys, Dram2, Dsp, Eef2, Eif2s1,
Enc1, Ephx1, Ephx2, Erp29, F5, Fabp7, Fads1, Fam111a, Fam98a, Fbxw11, Fcf1, Fcna, Fkbp1a, Fmo1, Fmo5, Ftcd, Furin, Gadd45gip1, Gamt, Gck, Grpel1, Gsta2, Gstm1, Guk1, Hacl1,
Havcr1, Herpud1, Hipk1, Hmgcr, Hprt1, Hsd17b6, HSD3B, Hspa8, Hspb8, Htra1, Igfbp3, Il6r, Immt, Ipo7, Itpa, Ivns1abp, Kansl2, Kdelr1, Klf9, Pnp, Kynu, Lamtor1, Ldha, LOC685548, Lrp1,
Lrp11, Lrpap1, Lurap1l, Macroh2a1, Marchf6, Mat1a, Mbl1, Med25, Mgst1, Micos10, Minpp1, Mpc1, Mpnd, Mrfap1, Mrpl17, Mrps24, Mrps7, Msmo1, Mst1, Mtarc1, Mtch2, Myadm, Myh9, Ncl-ps1, Ncln,
Ndufb10, Ndufb11, Ndufs7, Nedd4, Nedd4l, Nedd8, Nipsnap1, Nit2, Npc2, Npm1, Nr0b2, Nr1i2, Osbpl9, Pbld1, Pccb, Pck1, Pdcd2, Pemt, Pfdn1, Pfkfb1, Pgam1, Pgk1, Pigu, Pitpnb, Pkdcc,
Plbd2, Plcg1, Plekhf1, Plg, Pmpca, Pnpla2, Polg2, Polr2g, Pon1, Ppp1cc, Ppp1r3c, Psma6, Psmd4, Psmg1, Pttg1ip, Pxmp4, Rab11a, Rack1, Rarres2, Rbp1, Rcl1, Retreg1, RGD1564906, RGD1565889, Rmnd5a,
Rnf10, Rnf8, Rpl10, Rpl12, Rpl23, Rpl6, Rps10, Rps19, Rps6, Rtl8a, Sar1b, Sc5d, Scarb1, Sdf2l1, Sdhb, Sds, Sec11a, Sec22b, Sec31a, Selenof, Selenow, Serp1, Serpina11, Serpina3n, Serpind1,
Serping1, Slc10a1, Slc22a1, Slc22a18, Slc22a7, Slc25a33, Slc27a2, Slc2a2, Slc37a4, Slc38a2, Slc66a2, Smim14, Spp2, Srm, Srrm2, Srsf11, Srsf5, Stag1, Stap2, Stat2, Stbd1, Stmp1, Stt3b, Sult1e1, Sult2a1,
Swi5, Tcp1, Thada, Tmed7, Tmem14c, Tmem176a, Tmem97, Tmt1a, Tns1, Tob2, Tprg1l, Tram1, Trap1, Trim28, Tsku, Tspan12, Ttc1, Tubb4b, Txndc15, Tyrobp, Ube2b, Ubl4a, Ubqln1, Ubr4, Ubr5,
Ubxn6, Urah, Use1, Usp38, Vps25, Vps29, Vps9d1, Wbp2, Wdr12, Wfdc2, Wwc2, Xylb, Yipf1, Yipf5, Ywhah, Zfp354a

Down-regulated or lower (309):
Amacr, Ccl6, Tmem183a, Alad, Slco2b1, Prodh2, Cyp51, C1qa, Hadh, Chst10, Ndufv2, Insig2, Acss2, Oaf, Txn1, Grhpr, Idi1, Map2k5, Esd, Mif, Hnrnpk, Akr1c14, Nsdhl, Dusp2, Glod5,
Nrep, Cdc50a, Atp5po, Pdia3, Mrps5, Selenop, Nudt7, Pc, Adra2b, Rrp7a, Ang, C2, Cdv3l1, Azgp1, S100b, Ak2, Rpl35a, Anapc11, C8b, Vkorc1, Abat, Hhex, Perp, Katnbl1, Ndufa3,
Sdc2, Fam162a, Cd74, Adora3, Lrpprc, As3mt, LOC120101643, Cyp2c11, Acat1, Fh, Gucy1b2, Rfc1, Pcbp1, Echs1, Acaa1b, Atp5mc1, Vdac3, Cyp2c6, Etf1, Bkgd, Hsd17b2, Fbxo9, RGD1565157, Decr1, RGD1561181,
Dgat2, Pklr, Lamp2, Psma4, Banf1, Gclm, Ibsp, Kcna2, Etfb, Kank1, Ndufb7, Ivd, Mrps33, Psme2, Peli1, Cyp1a2, Mrpl41, Aldh6a1, Atg12, Sert1, Suclg1, Vps51, Tollip, Khk, Mag,
Tsc22d1, Sephs2, Dnajc3, C3, Kti12, Rbbp7, Apoe, Vegfa, Akap4, Os9, Ndfip1, Luc7l2, Serpina3m, Stac3, C1s, Tmbim6, Asgr2, Acly, Tm9sf2, Fth1, Hmgn1, Rps11, Pabir1, Zfp36l1, Atp5mf,
Pon2, Ugp2, Pxmp2, Sult1a1, Lgals8, Ugt2b15, Isca2, Secisbp2l, Unc5a, Rnaset2, Hypk, Bcas2, Cisd3, Tmem150a, Fgb, Kmo, Tst, Hrg, Cyp3a18, Shmt2, Prelid1, Enpp3, Rps17, Rida, Hsd17b10,
Mrps35, Psmb7, Atp5mc2, Gckr, Eci3, G6pc1, Gbe1, Pacc1, Rps8, Smpdl3a, Ubl3, Ces1c, Agt, Nit1, Tgoln2, Slc25a30, Park7, Rnf130, Atp5f1a, Tbca, Myd88, Slc38a4, Commd5, Asic3, Cib2,
Gcgr, Tgm2, Akr1a1, Fahd2a, Rpl39, Tpsb2, Upb1, LOC120102456, Rpl29, Vtn, Cyp4f6, Adra1b, Bach1, Prkd3, Serpina3c, Ces1e, Itm2c, Osgin1, Gdf15, Nme2, Cyp3a23-3a1, Acsm2, Gsta3, Rbm8a, Yars1,
Atp5f1c, P4hb, Cdh1, Prph, Cox7b, Rbm25l1, Hp, Nt5e, Tm4sf4, Cpb2, Rps3a, G0s2, Smad5, Plbd1, Csad, Fabp1, Chchd3, Apoc1, Pigr, Id2, Scp2, Ldhal1, Gabarap, Hao2, Hmgcs1,
Hnrnpm, Dstn, Churc1, Rbis, Wdr83os, Ninj1, Gk, Ppp4r3a, Eif3h, Nfe2l2, Fbxw5, Ghdc, Usp33, Rai14, Acp3, Nfib, Rnase4, Net1, Adh4, Itih3, Psmb3, Fah, Fetub, Slc25a25, Bckdhb,
Asgr1, Orm1, Eef1b2, Rpsa, Selenbp1, Srd5a1, Acsl1, Hmga2, Pah, Cyp2e1, Mrpl27, Hspb3, Fasn, Fbp1, Lipc, Rps20, Gc, Gjb1, Txnip, Fmc1, Ctsh, Apoa1, Alb, Zfyve21, Rpl32,
Smap2, Cr1l, Ebpl, Pgap6, Tspan31, Pecr, Auh, Fzd5, Shfl, Sparc, Nlgn2, Sumo3, Glul, Pts, Rps15, Plpbp, Cfi, Tmem205, Lman1, Nptxr, Slpi, Cxcl12, Lhfpl3, Inhbe, Gchfr,
Prdx1, Aadat, Crot, Pgrmc1, Amfr, Ndufs2, Enpep, Tpt1, Ddx6
